Organism: Homo sapiens
Source: CM4AI KOLF21J CRISPRi Gene Perturbation Atlas, Harmonizome

Up-regulated genes (257):
THSD8, GDPD3, SLC17A6, ABHD18, CDK10, KAZALD1, ECE2, LRRC37A3, SLC9A6, PDE1B, CYP2E1, S100A1, CXCL1, XKRX, MAEL, DIAPH2, THBD, EXT1, TBXT, RIMBP2, FKBP1C, NPBWR1, P2RX1, ZCCHC8, OLAH,
LY6G5C, NXPE4, MOGAT3, APOL3, ST3GAL6, SUSD2, MUC6, NPPA, TTBK1, NCKAP1L, GPX2, CXCL13, TOPAZ1, AKR1C2, CCDC183, CAPN9, CELF6, QNG1, FAM86B2, EFL1, C1QTNF6, CATSPER2, DOK2, SCRT2, KLK3,
TP53INP2, MIA, GJA4, RITA1, NXNL2, VSTM2A, DHRS9, EARS2, NR2F2, SLC5A1, RHEX, TEKT2, AVP, CTSF, PIH1D2, KLF3, INPP5D, REM2, TBX3, COL3A1, VTN, SRPK2, GNA15, LGALS4, ZNF567,
TMEM132D, SEMA3B, FBXO9, HS3ST1, TTLL13, BLNK, CCDC198, RGS7, LRRC8D, OVOL3, KIF4B, GHSR, NDUFV1, TNFSF15, EFCAB5, GCKR, ADGRD1, ALG10B, DBH, RAMP2, RIIAD1, SPEGNB, CTDSP2, CCDC110, ALDH1A2,
LMOD3, ADGRG1, GABRA4, CCR8, TEX53, SERPINH1, CDC20B, DNAAF1, BMX, MSMP, DDTL, HBG2, PABPC1L2A, MAGED4, FAM43B, AGR3, FKBP6, FOSB, PPP1R14D, ZRANB1, YPEL1, NR4A3, SLC36A2, CASP3, SHC4,
LST1, FAM194C, SPOCK2, SPATA9, E2F5, TNFSF8, IRF8, ADH4, C17orf107, CNTN6, SOX17, SDSL, SCOC, SEL1L, CLNK, SNX31, USH1G, NOTCH2NLB, TNFSF10, IRF7, FAM240C, TRIM55, STAT2, SIX1, TAF9B,
MARK3, ERN2, CHST5, PPEF2, MBOAT4, ANKRD34A, VSIG10L2, ADGB, CYP4A11, RNASE9, CLCNKB, HMGCS2, CFAP53, C10orf67, SDS, CEP20, SGCG, CAMK2B, SEPTIN14, COPZ2, GLRA1, CCDC27, PRG4, PSMA6, CLDN9,
SH3RF2, CLEC18C, DENND2D, LEF1, SSTR5, MYMK, WDR93, C1orf105, TMEM218, AURKA, S100G, GPR179, CIITA, TNK2, RAI2, ASAH2, UNK, SPMIP10, NTRK1, GAD1, RRH, GOLGA8N, FAM81B, CRYGB, DEFB106B,
RAB11FIP4, PIK3C2G, FRMD5, BHLHA15, KCNH3, ETV7, SLC1A2, SCT, SLC4A3, SCART1, BTLA, LRRC70, POTEA, TMC8, ALB, GTF2IRD2, MYCN, MLANA, FOXO3, MAB21L3, SLC13A5, NKX2-1, GTSF1, LOXL4, OR9H1,
PTH, ANXA1, OOSP3, CD53, BIN2, BTBD19, OR56A4, CACNA2D2, MEIG1, ADAM21, ANKS4B, DLL4, CCL25, PEBP4, CA2, CYP2J2, STK32C, OR10G4, UGT1A8, TRPC5OS, ADAM29, MUC5B, GSDMC, MS4A5, TOR4A,
LOC112694756, WFDC8, PLA2G5, GAL3ST2, TRIM11, SEC61G, ZNF575

Silenced gene: ACOT1
